Organism: Mus musculus (genes given as human orthologs)
Source: ChEA3 benchmark signatures
Content: genes that go down after a single transcription factor is knocked out, knocked down or overexpressed (GEO study)

Genes (245):
MBD5, SLC5A5, GNG10, TLE2, ZDHHC22, WIF1, PUS7, EPHA10, CYGB, PXDC1, CD99L2, ATG2A, LRRC59, AARSD1, NWD2, ARHGAP22, PENK, GDA, CARD10, HPCAL4, H4C3, COX7A1, TH, ANO8, SH3BP1,
CHD1L, PCDH19, GATD1, HRH3, ANKRD42, SCARB1, TONSL, CTRL, LGALS1, EPHX2, THUMPD1, SERPINF1, TRHDE, ID3, KLHL14, SYT3, CTSZ, RNF112, ARHGDIG, IRS4, CKS2, RGS11, ADAMTS1, TMEM175, RTN4RL2,
SLC25A17, PHLDB2, RAB36, SLC67A2, TPM2, CCDC59, YDJC, ZYX, S100B, RARB, HSBP1L1, ARL4A, NDRG2, NEFL, GASK1B, AHNAK2, PCDH11X, CGREF1, ABCA2, AGMAT, TSPAN4, DDX4, MIR138-2, CORO1A, PLEKHD1,
CAMK2N1, UFL1, PAQR4, NR4A2, KTI12, CCDC107, VGF, PTGER4, EFNA3, FBXW5, CDC42EP2, RND1, DGKA, MTMR11, FXYD6, CTXN2, AR, MLIP, ZSWIM7, RYR1, TMSB10, SNCA, BAG3, YBX3, OPN3,
CABP1, RFC4, NPY, CACNB3, OLFM2, SERPINE2, CRIP3, SPP1, RRAS2, PMM1, LXN, DOC2A, TNFRSF12A, CRIP2, UNC5A, THEM6, TMEM97, CENPS, NUDT1, PPP1R1A, SLC25A47, PAFAH1B3, KMT2A, ADAMTS8, GAL3ST1,
MORN2, RPA3, IER2, LRRC4B, LIX1L, SLC38A7, H2BC13, GAB3, PPCS, SCN3B, SULT2B1, ANGPTL6, SLC29A2, MARCHF4, RRP12, RPUSD4, GRIN3A, MCTP1, SYT2, SELENOW, GCDH, TGFB3, PHGDH, COL24A1, SYNRG,
TUBB4A, CRLF3, MFSD1, SPON1, SLC66A1, WHR1, SIVA1, KMT2B, NNMT, CHRD, TRPC6, RAB29, SQLE, KATNA1, PTGS1, CDCA8, NDST2, SST, TMEM176B, LY6E, SLC10A3, COL11A1, L3HYPDH, LBR, SERTM1,
SLC7A3, ZSCAN22, RBM45, VAT1L, GRM3, NEFM, GAD2, AMN, CPS1, RCC1L, SIPA1, CKMT1A, TLR1, BBS2, CYP2S1, JCHAIN, DUSP14, IMMP2L, ATP7A, PDHX, H2BC4, CRELD2, ARF5, RBM19, BBS12,
ILDR2, CDH7, HMG20B, DPT, NECAB3, SLC6A7, PTPN20, UNC13B, HACD2, FHAD1, TCTN2, NPAS1, EBF4, SHISA4, CIRSR, NRTN, CRH, SMPDL3A, KCNF1, B3GNT9, HOPX, PGAM2, FAM124A, CTXN1, ABHD14B,
WLS, BOK, GET3, KLHDC8B, IGF1, RPS6KC1, RPH3A, ANTXR2, FHL2, FANCL, ZBTB42, H1-2, OTUD3, CARTPT, FGF11, NFIX, FAM81A, CAST, GSTA4, GAP43

Experiment: MECP2 KO MOUSE GSE8720 CREEDSID GENE 2414 DOWN
